# Chlorpyrifos-82 mg/kg in CMC-Rat-Kidney-3d

Organism: Rattus norvegicus
Source: Enrichr library DrugMatrix
Set type: genes differentially expressed in rat or human cells and tissues after a compound
Resource: https://ntp.niehs.nih.gov/drugmatrix/

Up-regulated or higher (273):
Camk2n1, Dsp, Cxxc5, Kiaa1191, Fmo1, Ip6k1, Tns1, Lad1, Smad5, Nr0b2, Bcap31, Slc37a4, Ak3, Nptxr, Ptcd3, Stradb, Abcc4, Snx3, Slc22a12, Tpp1, Atp5mc2, Eif4g2, Pck1, Ncoa1, Mrps5,
Slc25a30, Tfam, Xylb, Mgst1, Pttg1ip, Tln1, Pcca, Araf, Hspa8, Atp5f1c, Sostdc1, Vps51, Acox1, Cltrn, Abca2, Akr1a1, Nisch, Stard7, Cltc, Sec31a, Khk, Tacr1, Vdac3, Furin, Rps10,
Hand1, Glul, Mal2, Igsf11, Zfp469, Irf2bpl, Clic4, Eps8, Bach1, C1qbp, Unc5a, Col4a1, Sdhd, Rnf19a, Fth1, Hcfc1r1, Inhbe, Rbm39, Baat, Pxmp4, Nnt, Agrn, Dhtkd1, Tmem248, Dio1,
Hmga2, Acsm2, Map4k3, Snx33, Cul3, Rreb1, Marchf6, Bckdhb, Kmo, Uty, Slc6a8, Zmynd8, LOC100125365, Efr3a, Ncln, Cubn, Ppp1r1b, Nr2f2, Lrp2, Hnf1a, Pan3, Clpx, Sh3tc2, Tjp1, Shank3,
Upb1, Ep300, Acta2, Kmt2c, Cdh1, Tceal9, Krt7, Cyp2e1, Cryab, Wnk4, Ccni, Larp4b, Dapk1, Myh9, Pyroxd2, Trak1, Chd4, Tmem50b, Cnnm3, Anp32a, Slc4a4, Dab2ip, Cpt1a, Sptbn1, Popdc2,
Cdc42bpb, Fat1, Slc6a18, Kdelr1, Folr1, Glb1, Mrfap1, Lypla2, Rps3a, Coa5, Rhoa, Rpl32, Cnpy3, Banf1, Atp6ap2, Kctd6, Sypl1, Pah, Slc27a2, Zc3h7b, Immt, Spred2, Rab11fip5, Glod5, Rnf128,
Mavs, Hk1, Slc39a8, Nudt4, Mapk8ip1, Lrba, Nfib, Clcn1, Sert1, Palm2akap2, Kcnt1, Vegfa, Trim28, Tsen34, Mllt6, Nedd4l, Eif5b-ps1, Rmnd5a, Jade1, Tpt1, Cbx6, Prkar2a, Tff3, Dram2, Hipk1,
Etnk1, Stt3b, Dpp4, Plec, Pccb, Fxr2, Esd, Med25, Agxt2, Luc7l2, Pecr, Dock8, Dazap1, Rfx1, Glyatl2, Wsb2, Ankrd13c, Pdcd7, Rere, Adora3, Arhgef18, Ubl3, Usp7, Rai14, Ergic1,
Maf, Zfp36l1, Kmt5a, Rps17, Gprc5c, Slc22a2, Selenop, Top1, Sorbs1, Capn15, Gclm, LOC690109, Scn4a, Tpcn1, Fcgrt, Ldhb, Usp33, Selenof, Slc7a7, Hrg, Ermp1, Mccc1, Chst10, Ethe1, Ubr4,
Hadh, Pbld1, Copa, Ubqln4, Msrb1, Kmt2b, Ndufb11, Ivns1abp, Pabir1, Pdk2, Perp, Ctdsp1, Clcnka, Nlgn2, Gclc, Egln1, Atp5mc3, Fbxw11, Cux1-ps1, Pcmtd2, Nedd4, Glmp, Mpp1, Osgin1, Wbp2,
Ppfibp1, Abhd14b, Rap1gap, Arid2, Mbd3, Son, Hnf1b, Maf1, Mag, Osbpl9, HIST1H4B, Urgcp, Dpp7, Anpep, Tbc1d14, Hpn, Col4a5, Arf4, Gabarap, Rab29, Mgp, Emc3, Crat

Down-regulated or lower (327):
Cmbl, Ubqln1, Plac8, Trir, Mrps9, Aqp7, Etf1, Dst, Ranbp1, Dync1li2, Hnmt, Ctsh, Arpin, Adipor2, Stmp1, Atp5pb, Pnp, Gucy1b2, Anxa1, Flna, S100a4, Mesd, Anapc11, Hspa4, Bdh2,
Fam98a, Raly, Csad, Pklr, Espn, Plaa, Ndufaf8, Timm21, Atp1b1, Fos, Hao2, Mcee, Hnrnpk, Rarres2, Fmo3, Cavin3, Lamtor1, Nme1, Gc, Olfml1, RT1-Da, Aif1, Rbm8a, Iah1, Cxcl10,
Calm3, Ube2g2, Decr1, Mrps12, Ggh, Ppp1cc, Snrpb, Prodh2, Rps19, Dao, Psma5, Ndrg1, Ppa1, Rnh1, C1h11orf58, Psme2, Fads1, Acsl4, Cd74, Actr10, Ifrd1, Ugp2, Npm1, Gpx3, Ehd1,
Abhd17c, Fh, Cotl1, Npc2, Lyz2, Prph, RGD1564906, Cib1, Ndufb5, Sod2, Rpl6, Srgn, Apoe, H1f0, Hadhb, Tpm4, Sparc, Armc10, Jtb, Trap1, Psmc1, Echdc1, Nit1, Rnaset2, Phb2,
Tmem14c, Rpl23, Anxa5, Cndp1, Sar1b, Ddc, Cr1l, Rin2, Pebp1, Mrps23, Ndufb7, Acy1, Ccdc47, Slc16a1, Hsbp1, Rab11a, Rpl39, Eef1b2, Cyb5b, Eif5, Prdx2, Alas2, Col6a3, Pts, Dars1,
Cd48, Ldhd, Commd8, Ndufb8, Cox5a, Kcna2, Cstb, Ldhal1, Tmed7, Depp1, Gbe1, Mrpl28, Me1, Fmc1, Rida, Egf, Pcolce, Sult1c2a, Sccpdh, Dnajc3, Sft2d1, Fhl2, Slc22a1, Ybx1, Ctss,
Eef1g, Bcas2, Trappc5, Atp5f1a, Use1, Epcam, Suclg1, Slco1a8, Cp, Dus1l, Rab17, Fbln5, Zfp638, Dstn, Klk1b3, Psmb3, Bnip3l, Stard10, Gadd45a, Nob1, Slc25a4, Rufy1, Defb1, Tfrc, Dusp7,
Pitpnb, Igfbp5, Sae1, Fahd1, Tmem223, Timm23, Lrpap1, Tmem256, Txn1, Gng13, Vps25, Psph, Arl2bp, Rps6, Ccn2, Hspe1, Prdx1, Prps1, Cox7a2l, Slc17a5, Gstt3, G6pc1, Med1, Ncbp1, Ccs,
Micos10, Tmem134, Kmt5c, Sod1, Atp5po, Arl1, Lypla1, Selenoh, Pkig, Ppp2cb, Rack1, Ces1c, Zeb1, Macrod1, Lamp1, Samm50, Id4, Uck1, Tmed2, Ostf1, Snw1, Fbp1, Nudt16l1, Ndufa5, Sub1,
Spp2, Fahd2a, Btg2, Slc2a5, Ibsp, Tagln2, Pmpca, Fkbp1a, Cnn3, Mrps25, Ndufa10l1, Aldh6a1, Psma4, Thada, Igfbp3, Jpt2, Jun, Rps20, Ran, Trappc2, Psma1, Usp14, Atp5f1d, Tubb4b, Tmem50a,
G0s2, Swi5, Tbca, Gsta2, Ybx3, Wfdc2, Tagln, Pgk1, Copz1, RGD1565157, Psmd6, Serp1, Slc19a1, Cdc42, Tsc22d1, Amacr, Serf2, Nrep, Galnt11, Nedd8, Comt, Cxcl12, Snrpel1, UGT1A6, Hbs1l,
Itm2c, Srsf5, Pdia3, Hnrnpf, Gstp1, Mrpl27, Acadm, Bkgd, Gatm, Ndfip1, Akr1b1, Rpl12, LOC302085, Cacul1, Spp1, Echs1, Stmn1, Pgrmc1, Tst, Actl6a, Ubr7, Nsa2, Sec22b, C5h1orf210, Acaa1b,
Acadvl, Akr7a3, Pfdn5, Pth2r, Gsta3, Dnpep, Psma2, Tnc, Sdhb, Cops4, Tgm2, Hspa5, Nit2, Acyp1, Ndufv2, Sumo3, Wdr1, Cycs, Zfp36, Dynll1, Prss8, Cx3cl1, Slc7a12, Retsat, Vdac2,
Vil1, Rpl10
